Gene list: BRD-K34092011_-666_MCF7_6.0_h_10.0_um
Species: Homo sapiens
Database: Harmonizome dataset LINCS L1000 CMAP Signatures of Differentially Expressed Genes for Small Molecules
Set type: small molecule perturbation
Association: gene-small molecule associations by differential expression of gene following small molecule perturbation
Measurement: gene expression by L1000 assay

Increased expression (54):
PDGFRA, TNNT1, ROBO1, GLRX, SCGB2A1, GNAI1, PRKAR2B, PCOLCE, HSPA6, ARHGEF2, NPTX2, HMOX1, MLF1, C1S, NR2F2, TRIM2, SOD2, 1060P11.3, SELENBP1, EFHC1, C1R, NUPR1, PTN, RAB13, PRAF2,
SLC25A14, HLA-DQA1, IER3, UBE2L6, ADGRL1, GNG12, CRABP2, PNPLA4, WASHC3, RARRES1, NMU, SNCA, TFPI2, HOXC6, TMSB15A, HSPA2, SLC2A6, EIF5A, DCN, GULP1, CHI3L1, F12, HOPX, MTSS1, LXN,
DDIT4, RGS10, RFX5, RAB4A

Decreased expression (32):
- KRT7 (keratin 7)
- SPTBN1 (spectrin beta, non-erythrocytic 1)
- LAMP5 (lysosome associated membrane protein 5)
- LSM7 (LSM7 homolog, U6 small nuclear RNA and mRNA degradation associated)
- PLEKHM1 (pleckstrin homology and RUN domain containing M1)
- COL10A1 (collagen type X alpha 1 chain)
- IGL (immunoglobulin lambda locus)
- AGR2 (anterior gradient 2, protein disulphide isomerase family member)
- SPTAN1 (spectrin alpha, non-erythrocytic 1)
- NUDCD3 (NudC domain containing 3)
- SATB1 (SATB homeobox 1)
- GADD45B (growth arrest and DNA damage inducible beta)
- IGHM (immunoglobulin heavy constant mu)
- CCND1 (cyclin D1)
- CNPY3 (canopy FGF signaling regulator 3)
- PTGER4 (prostaglandin E receptor 4)
- SAC3D1 (SAC3 domain containing 1)
- RRBP1 (ribosome binding protein 1)
- DAPK1 (death associated protein kinase 1)
- HBEGF (heparin binding EGF like growth factor)
- MX2 (MX dynamin like GTPase 2)
- MRPS2 (mitochondrial ribosomal protein S2)
- ATP9A (ATPase phospholipid transporting 9A)
- TACC1 (transforming acidic coiled-coil containing protein 1)
- NACC2 (NACC family member 2)
- CADM1 (cell adhesion molecule 1)
- SPOCK2 (SPARC (osteonectin), cwcv and kazal like domains proteoglycan 2)
- FADD (Fas associated via death domain)
- EIF3B (eukaryotic translation initiation factor 3 subunit B)
- PDGFA (platelet derived growth factor subunit A)
- FRY (FRY microtubule binding protein)
- DUSP3 (dual specificity phosphatase 3)
